Organism: Homo sapiens
Source: Enrichr library LINCS L1000 Chem Pert
Set type: genes differentially expressed after treatment with a drug or compound
Resource: https://clue.io/

Up-regulated or higher (124):
AASS ACSBG1 ADAP1 ADCY2 ADCYAP1 ADD3 ADH5 AKR1B1 AMZ2 ANKRA2 ANKRD12 AP2S1 APBB2 APOE ARHGAP33 ARHGAP35 ARID1A ARL6IP1 ATAD2 ATP2B3 ATP6V0A1 ATRAID ATXN2L AURKA AZGP1P1
B3GALT2 BAZ2A BBS4 BBX BCLAF1 BFSP2 BNC2 BRD3OS BSPRY C11orf71 C1orf56 C1QA C5 CACNA1B CALM3 CARMIL1 CASP10 CCDC59 CCKBR CCL17 CCL25 CCR9 CD44 CD81 CDC27
CDC40 CDHR1 CENPC CEP104 CFH CLEC16A CLN3 CLN8 CNTN1 COL4A3 COPZ1 CTF1 DCAF10 DCLK1 DDX28 DICER1 DNAAF2 DNAI2 EDEM3 EN1 EP300 FOXC2 GPR107 GPR22 GULP1
HEBP1 HEMK1 HLF HLTF HNF4G HSP90B1 HSPG2 HSPH1 IGFBP1 IGHM IL27RA ITGB5 JPT2 KCNMA1 LAP3 LYRM1 MELK MTHFD2 NR0B1 NR0B2 NREP NUDT21 ODR4 OR10H2 OXSR1
P4HA2 PAGR1 PHGDH POLD4 PPCDC PRCP PTK2B PTPRJ REG1CP RGS10 SH3BP5 SLC27A3 SMC1A SNAPC3 SPIDR SPP1 STUM TAFAZZIN UBE2C UBQLN2 UTP14A WASHC3 ZNF10 ZNF586

Down-regulated or lower (52):
ABCC6, ADAM28, ADGRG1, AGPAT1, AKT1, ALDH4A1, ALMS1, APOC1, ASGR2, ASMT, ATP2B2, ATP5MG, AUP1, BBS7, BECN1, BMP1, CCDC33, CD209, CDKN1A, CDKN2D, CNOT4, COPB2, COX7C, CTNNA1, CYP2A7,
DBP, DDB2, DDX46, DPF2, DUOX2, ERG28, ETF1, FBXW7, FOLH1, GATA3, HAND2, HOXB8, ITGA8, KAZALD1, KCNN3, LHCGR, MAPKBP1, METRN, NPRL2, OXA1L, PAK6, PLAAT1, RERGL, RFX5, SLC25A14,
SMNDC1, TLE6

Set: CPC006 NCIH508 6H-curcumin-48.0
